Silenced gene: SLCO4A1
Species: Homo sapiens
Database: CM4AI KOLF21J CRISPRi Gene Perturbation Atlas, Harmonizome

Up-regulated genes (230):
A3GALT2 ABCA8 ABR ADAP1 ADGRD1 ADRA1B AIG1 AKR7L ANGPTL5 ANKRD55 ANTXR2 APBB2 APOD AQP1 AQP7 ARAP2 ARL14EPL ARMS2 ASPA B4GALT3 BCL7C BFSP2 BICD1 BTBD16 BTG4
C1orf146 CABP7 CACNA1S CARD18 CATSPERH CBLIF CCL15 CCL25 CCL5 CD300LG CD302 CD5 CD53 CDHR4 CEACAM8 CELF3 CFAP157 CFAP276 CFAP54 CHL1 CLDN14 CLEC5A CLIP4 CNTF CPB1
CSNK2A3 CST1 CTXN2 CXXC5 DCAF12L2 DDX53 DMRT1 DOK7 DPEP2NB DUSP2 DUSP26 DUSP29 DZIP1 EIF2B3 EIF3I EIF4E1B EPX ERMN ETFA EXOC3L4 FAIM2 FAM187B FAM221B FAM53C FAM90A10
FCAR FGF9 FLACC1 FNDC8 FOXA2 GABRA4 GALT GDA GDNF GOLGA6B GSTM5 GTF2IRD2B GZMM H4C14 HBZ HLA-DQA1 HOATZ HSDL2 IL12A IL17B ITIH6 ITK IZUMO4 KASH5 KCNC2
KCNT1 KIAA1210 KIF12 KRT17 LANCL2 LCN15 LCNL1 LGALS4 LIG1 LKAAEAR1 LMBRD1 LMX1B LOC114841035 LOC124906010 LRRTM2 LSR LTF LY6L MAB21L2 MACO1 MAGED4 MAGIX MALSU1 MAP3K7CL MEIG1
MEIS1 MFAP5 MFF MIGA2 MISO1 MOV10L1 MR1 MRPL32 MRPL33 MRPS5 MSR1 MT1F MTNR1A MYH13 MYZAP NCF1 NEURL3 NHLRC1 NMUR1 NOX3 NPIPA9 NR1H4 NR5A1 NXF2 OPN5
OPRM1 OR10G3 OR2A1 OR51M1 OR52E5 OR56B2 OXER1 P2RY4 PADI4 PANO1 PCDHB14 PCDHGB5 PDE12 PFN4 PKD1L1 PLCXD3 PLPP4 PMFBP1 PNLIPRP1 POTEF PPP1R3D PRH2 PRODH2 PRSS22 PSD2
PSMA1 PTBP3 REST RFWD3 RNF182 RPL12 RSPO3 RTP3 SDR16C5 SELE SERPINA10 SERPINB11 SFTA2 SFTPB SHISA8 SLC16A6 SLC22A1 SLC25A11 SLC26A4 SLC30A2 SLC6A18 SLC6A7 SLC7A9 SLC9D1 SMIM35
SOAT2 SPACA7 SPAM1 SPATA25 SPATA31H1 SPSB2 SQOR STOML3 TAS2R46 TCERG1L THTPA TLR6 TMCO5A TMEM109 TMEM205 TMEM212 TMEM40 TMEM47 TMEM86A TRAPPC11 TRIM55 UBTD2 VDAC1 VDR WFDC1
WWTR1 ZC2HC1B ZDHHC21 ZIC4 ZNF804B
